CRCGN017_MCF10A.TP53.M_24H:N22
Homo sapiens, Harmonizome dataset Carcinogenome Chemical Perturbation Carcinogenicity Signatures

indeno[1,2,3-cd]pyrene 101.77 um perturbation at 24 h in MCF10A.TP53.M (Carcinogenome)

Set type: small molecule perturbation
Association: gene-small molecule perturbation associations by differential expression of gene following small molecule perturbation
Measurement: gene expression by L1000 assay

Increased expression (13):
WFS1 AMDHD2 ST3GAL5 VAV3 SPAG4 ALDOC VPS28 TIPARP PCK2 CXCL2 KDM5D EEF1A2 IL1B

Decreased expression (17):
- MPC2 (mitochondrial pyruvate carrier 2)
- ADI1 (acireductone dioxygenase 1)
- PRPF4 (pre-mRNA splicing tri-snRNP complex factor PRPF4)
- TARBP1 (tRNA guanosine 2 -O-methyltransferase TARBP1)
- PCNA (proliferating cell nuclear antigen)
- PPP2R5E (protein phosphatase 2 regulatory subunit B'epsilon)
- BLCAP (BLCAP apoptosis inducing factor)
- HSPA1A (heat shock protein family A (Hsp70) member 1A)
- POLE3 (DNA polymerase epsilon 3, accessory subunit)
- COTL1 (coactosin like F-actin binding protein 1)
- SMC1A (structural maintenance of chromosomes 1A)
- BSPRY (B-box and SPRY domain containing)
- TOR1A (torsin family 1 member A)
- CORO1A (coronin 1A)
- PADI1 (peptidyl arginine deiminase 1)
- PSRC1 (proline and serine rich coiled-coil 1)
- HDHD3 (haloacid dehalogenase like hydrolase domain containing 3)
